# PIAS4

Organism: Homo sapiens
Source: Harmonizome dataset CM4AI KOLF21J CRISPRi Gene Perturbation Atlas
Set type: gene perturbation
Association: gene-gene perturbation associations by differential expression of gene A following perturbation of gene B
Measurement: gene expression by RNA-seq

protein inhibitor of activated STAT, 4.  (NCBI Entrez Gene Database, 51588)

Increased expression (276):
LOX, H2BC1, NLRP10, TRPA1, TGM3, EPGN, TM4SF20, LPAR5, CPO, TOMM20L, CX3CL1, CYP2E1, ALOX15, TLR7, GOLGA6B, CXCR4, C18orf63, LONRF2, IL2RA, ISLR2, FNDC1, JAML, CLUL1, STAP1, GPR78,
CSP2, CFI, ELMOD1, GPAT2, CPLX3, SOX18, PDYN, SLC10A5, LY86, SLC10A2, MYBPHL, SLC46A2, ASB15, NPIPB6, SLC6A7, CTRC, MS4A4E, RNASE9, SLC37A2, BLK, BSX, PCDH8, HBZ, MAGED4, SPINK14,
CX3CR1, IL10RA, C1GALT1C1L, ASB17, TRPV5, C11orf87, GPR22, CCL5, LRRC52, DAPP1, FETUB, MFAP5, CA6, ARSF, FHL5, S100A3, CSNK2A2IP, PMIS2, SMIM41, HTD2, MISP3, GIPC3, AVPR1B, PROP1, CLDN16,
BNC1, ASB11, PKD2L1, GUCY1A1, NSG2, CRACDL, SPMIP10, EPCIP, FAM246C, CFAP97D2, SMIM45, GNG5B, CTXND1, EZHIP, GSTT4, CFAP157, BNIP5, MYZAP, WDR64, PAPOLB, IFNL1, MYH15, GDF10, SLC22A25, EDAR,
MAP1LC3C, PTPRQ, LOC390937, SPDYE6, HBA2, MS4A6E, S100P, OBP2A, RGS21, SAG, MIOX, RTL1, ARMCX5-GPRASP2, C15orf62, ABCA9, CCDC42, HNF1A, NPIPB8, GPR83, VCX3B, HNF4A, CARNS1, HSPB9, CDH17, SIGLEC11,
GLYATL3, BCL2A1, RBM24, ARL13A, LCNL1, DLX3, OR13A1, EPO, POU3F2, FAM25A, DBX2, TMIGD3, OR5B3, OTOP2, NTSR2, POF1B, AQP7, ANKRD65, PTPN20, CDRT15L2, ZFP92, MUCL1, CATIP, ISL1, SEC14L3,
P2RX6, CD244, CLEC4D, CAMK2A, ITGB6, CALHM3, CAPN9, SLC52A1, IL9R, CTXN2, CYP4F22, KISS1, PRSS22, PADI1, SYTL3, ABCD2, CYTH4, POU4F1, CD80, MOBP, INSL5, CXorf49C, ICAM2, MB, NPR3,
MEIG1, ACADL, R3HDML, GOLGA8M, PITX1, BTG4, PRG2, LAMB3, GCGR, DEFB134, SEL1L2, FUT3, CHRM4, VCAM1, CD27, VTCN1, MST1, LRRC74B, GCM2, PALMD, NOBOX, LRRC74A, PEX12, SOX7, ARL11,
TMEM253, TTC21A, ERCC2, PHACTR1, BOLA3, RRS1, ASPH, PDE4C, RGS19, GRIN3A, SNAP25, SAPCD1, AGT, ABCG4, TMPRSS11D, CFAP61, EEF1A1, TCP10L, ARHGAP17, SNX22, RCL1, PDE12, SPINK5, SBDS, TMEM68,
ACAD11, FOSL1, NEIL2, SEPHS1, SLC46A3, AXDND1, LEF1, TMEM204, PRDX6, PIBF1, CACNA2D3, KHDC4, EPHX3, MROH5, PCDHAC1, ZNF556, RAB21, RAB13, DCC, MPP2, CASP9, TRPM2, APOE, ZNF793, WDR54,
INTS10, URGCP, ANO5, DRC4, MRPL18, KCNK5, MB21D2, S100A4, ATF7IP, GCNT2, BOP1, FGD1, PGAP3, PLCB1, IL18BP, CYTH1, JCAD, H4C13, BUB1, DPP7, RRM2B, TCF7, RAB3GAP2, GSAP, ATP5PO,
PLCD3

Decreased expression (108):
TMEM171, UPK1A, SLC13A5, ZEB2, EBF3, EDN1, TPH1, DYDC2, GPR12, LILRB3, AQP4, DUSP26, CMTM2, DCST1, PROKR1, LAMP3, PCDHB9, TNNI1, EPHX4, AIFM3, ARG1, NTSR1, GAD2, TMPPE, CDH22,
NFILZ, EFCAB12, ADAP1, MUCL3, HLA-G, FCER1G, CRYGA, FANCB, NPNT, MESP1, LY96, PNPLA1, ZGLP1, FMO3, MORN5, CRYGN, UFSP1, PDE9A, RHBDD3, PIAS4, PPP1R8, PRR11, WASHC3, FGFR2, GRK7,
CNFN, ZSWIM3, COQ3, BRAF, LSM14B, INPP5B, AKT3, PLD3, PPP6R2, CCDC60, RAP1GAP, DUSP11, CES2, PITPNM2, SLC3A1, HSD17B8, BAAT, SAMD3, APBB2, CAMK1G, RPS21-DT, MTHFR, VENTX, TGFB2, UBR3,
CLEC11A, ZMAT4, MINDY2, ATP11A, MAT1A, OSMR, NLGN4X, NPM3, PHF21B, BID, OXSR1, NFE2L2, MTDH, PRKCA, IMPDH2, KIF5C, KCNC4, EPB41, SEPTIN5, BAG6, MRE11, TAS2R4, PLEKHG1, TUBGCP6, TSLIG1,
MAP3K3, MARCHF1, NMB, NPLOC4, ZNF518A, SLC35F3, MED16, ANGEL1
